Organism: Homo sapiens
Source: Enrichr library LINCS L1000 Chem Pert
Set type: genes differentially expressed after treatment with a drug or compound
Resource: https://clue.io/

Up-regulated or higher (83):
- ABCC5 (ATP binding cassette subfamily C member 5)
- ADGRG2 (adhesion G protein-coupled receptor G2)
- ALDH2 (aldehyde dehydrogenase 2 family member)
- ANPEP (alanyl aminopeptidase, membrane)
- ANXA1 (annexin A1)
- AREG (amphiregulin)
- ASPN (asporin)
- ATP6V1D (ATPase H+ transporting V1 subunit D)
- BCAM (basal cell adhesion molecule (Lutheran blood group))
- C5AR1 (complement C5a receptor 1)
- CAMP (cathelicidin antimicrobial peptide)
- CCL5 (C-C motif chemokine ligand 5)
- CCN1 (cellular communication network factor 1)
- CD24 (CD24 molecule)
- CD36 (CD36 molecule (CD36 blood group))
- CD9 (CD9 molecule)
- CDKN2A (cyclin dependent kinase inhibitor 2A)
- CEBPD (CCAAT enhancer binding protein delta)
- CHI3L1 (chitinase 3 like 1)
- CHMP4A (charged multivesicular body protein 4A)
- CILP (cartilage intermediate layer protein)
- CLEC7A (C-type lectin domain containing 7A)
- CLU (clusterin)
- COL11A1 (collagen type XI alpha 1 chain)
- COL4A5 (collagen type IV alpha 5 chain)
- COL4A6 (collagen type IV alpha 6 chain)
- COL5A2 (collagen type V alpha 2 chain)
- CST7 (cystatin F)
- DENND2D (DENN domain containing 2D)
- DLK1 (delta like non-canonical Notch ligand 1)
- DUSP1 (dual specificity phosphatase 1)
- EPAS1 (endothelial PAS domain protein 1)
- FABP4 (fatty acid binding protein 4)
- FGFR3 (fibroblast growth factor receptor 3)
- GAL (galanin and GMAP prepropeptide)
- GNLY (granulysin)
- GZMA (granzyme A)
- H2AC6 (H2A clustered histone 6)
- H2BC4 (H2B clustered histone 4)
- H2BC5 (H2B clustered histone 5)
- H3C10 (H3 clustered histone 10)
- IDO1 (indoleamine 2,3-dioxygenase 1)
- IGHM (immunoglobulin heavy constant mu)
- IL7R (interleukin 7 receptor)
- ITFG1 (integrin alpha FG-GAP repeat containing 1)
- ITM2A (integral membrane protein 2A)
- JAG1 (jagged canonical Notch ligand 1)
- KCNJ15 (potassium inwardly rectifying channel subfamily J member 15)
- KLHL9 (kelch like family member 9)
- KRT13 (keratin 13)
- KRT17 (keratin 17)
- KRT18 (keratin 18)
- LGALS3 (galectin 3)
- LITAF (lipopolysaccharide induced TNF factor)
- MMD (monocyte to macrophage differentiation associated)
- MMP2 (matrix metallopeptidase 2)
- MMP9 (matrix metallopeptidase 9)
- MS4A1 (membrane spanning 4-domains A1)
- MSLN (mesothelin)
- MXRA5 (matrix remodeling associated 5)
- NAMPT (nicotinamide phosphoribosyltransferase)
- NPTX2 (neuronal pentraxin 2)
- PEG3 (paternally expressed 3)
- PLVAP (plasmalemma vesicle associated protein)
- PPP1R16B (protein phosphatase 1 regulatory subunit 16B)
- PXDN (peroxidasin)
- RASSF2 (Ras association domain family member 2)
- RCAN2 (regulator of calcineurin 2)
- RGS5 (regulator of G protein signaling 5)
- S100A12 (S100 calcium binding protein A12)
- S100P (S100 calcium binding protein P)
- SELENOP (selenoprotein P)
- SERPINF1 (serpin family F member 1)
- SFRP4 (secreted frizzled related protein 4)
- SLC38A1 (solute carrier family 38 member 1)
- SNCA (synuclein alpha)
- SOD2 (superoxide dismutase 2)
- SPIB (Spi-B transcription factor)
- SSBP2 (single stranded DNA binding protein 2)
- STC2 (stanniocalcin 2)
- SYNGR3 (synaptogyrin 3)
- THY1 (Thy-1 cell surface antigen)
- TRD (T cell receptor delta locus)

Down-regulated or lower (36):
CYP1B1, BTG1, PSMD3, DES, CDC45, UBE2E1, CARMIL1, TPM1, DAB2, DERA, SMAGP, TNC, APLP2, GDF15, PDZRN3, HOXC6, SNAP25, EDNRB, SESN1, CXCL8, CLDN3, ATP2B4, NKX3-1, ZDHHC6, CRYM,
IFI44, TMSB15A, HSPB8, PPP1R15A, CEMIP2, GULP1, IFI44L, OLFML3, RPS4Y1, P4HB, IFIT1

Gene set: LJP006 PC3 24H-Y-39983-10
